LINC00938-ASO_G0273015_05-DEGs
Homo sapiens, Enrichr library FANTOM6 lncRNA KD DEGs

Set type: genes differentially expressed after knockdown, knockout, mutation or overexpression of the named gene
Resource: https://fantom.gsc.riken.jp/6/

Up-regulated or higher (41):
- ALDH3A1 (aldehyde dehydrogenase 3 family member A1)
- AP1G2 (adaptor related protein complex 1 subunit gamma 2)
- BAIAP2L1 (BAR/IMD domain containing adaptor protein 2 like 1)
- CDCP1 (CUB domain containing protein 1)
- CYP2S1 (cytochrome P450 family 2 subfamily S member 1)
- DBNDD1 (dysbindin domain containing 1)
- DLL4 (delta like canonical Notch ligand 4)
- DMKN (dermokine)
- DTWD2 (DTW motif tRNA-uridine aminocarboxypropyltransferase 2)
- ENO1-AS1 (ENO1 antisense RNA 1)
- FAM162A (family with sequence similarity 162 member A)
- FUCA1 (alpha-L-fucosidase 1)
- IGFBP5 (insulin like growth factor binding protein 5)
- JUP (junction plakoglobin)
- KISS1 (KiSS-1 metastasis suppressor)
- KRT18 (keratin 18)
- LINC00665 (long independently transcribed non-coding RNA 665)
- MAP7 (microtubule associated protein 7)
- NIPAL3 (NIPA like domain containing 3)
- PFKFB2 (6-phosphofructo-2-kinase/fructose-2,6-biphosphatase 2)
- PICK1 (protein interacting with PRKCA 1)
- PPM1K (protein phosphatase, Mg2+/Mn2+ dependent 1K)
- PRSS35 (serine protease 35)
- RASSF7 (Ras association domain family member 7)
- RELL2 (RELT like 2)
- RHBDF2 (rhomboid 5 homolog 2)
- RIPK4 (receptor interacting serine/threonine kinase 4)
- RNF19B (ring finger protein 19B)
- RNU1-39P (RNA, U1 small nuclear 39, pseudogene)
- RPS26P31 (ribosomal protein S26 pseudogene 31)
- RPS6KA1 (ribosomal protein S6 kinase A1)
- SLC2A1 (solute carrier family 2 member 1)
- STARD10 (StAR related lipid transfer domain containing 10)
- STXBP2 (syntaxin binding protein 2)
- SYNGR2 (synaptogyrin 2)
- TMEM191A (transmembrane protein 191A (pseudogene))
- TNFRSF6B (TNF receptor superfamily member 6b)
- TRIM21 (tripartite motif containing 21)
- WFDC21P (WAP four-disulfide core domain 21, pseudogene)
- YDJC (YdjC chitooligosaccharide deacetylase homolog)
- ZDHHC8BP (ZDHHC8B, pseudogene)

Down-regulated or lower (31):
- ABCA2 (ATP binding cassette subfamily A member 2)
- ACYP2 (acylphosphatase 2)
- ALDH1L2 (aldehyde dehydrogenase 1 family member L2)
- CDC14B (cell division cycle 14B)
- CUTALP (cutA divalent cation tolerance like, pseudogene)
- DANT2 (DXZ4 associated non-coding transcript 2, distal)
- DYM (dymeclin)
- EIF2AK4 (eukaryotic translation initiation factor 2 alpha kinase 4)
- FMNL3 (formin like 3)
- FN1 (fibronectin 1)
- GPR161 (G protein-coupled receptor 161)
- GREM1 (gremlin 1, DAN family BMP antagonist)
- H6PD (hexose-6-phosphate dehydrogenase/glucose 1-dehydrogenase)
- IDH2 (isocitrate dehydrogenase (NADP(+)) 2)
- IGDCC4 (immunoglobulin superfamily DCC subclass member 4)
- MCU (mitochondrial calcium uniporter)
- ME2 (malic enzyme 2)
- MIR4767 (microRNA 4767)
- NALF1 (NALCN channel auxiliary factor 1)
- PDS5A (PDS5 cohesin associated factor A)
- PITPNM2 (phosphatidylinositol transfer protein membrane associated 2)
- RNU5A-8P (RNA, U5A small nuclear 8, pseudogene)
- RNU6-2 (RNA, U6 small nuclear 2)
- SELENON (selenoprotein N)
- SRPX (sushi repeat containing protein X-linked)
- TCF7 (transcription factor 7)
- TET3 (tet methylcytosine dioxygenase 3)
- TMEM123 (transmembrane protein 123)
- ZC3HAV1L (ZC3HAV1 like)
- ZNF512B (zinc finger protein 512B)
- ZNF614 (zinc finger protein 614)
